Organism: Homo sapiens
Source: Harmonizome dataset LINCS L1000 CMAP Chemical Perturbation Consensus Signatures
Set type: small molecule perturbation
Association: gene-small molecule associations by differential expression of gene following small molecule perturbation
Measurement: gene expression by L1000 assay

Increased expression (269):
PMM2, CIAO3, PHOX2B, NECAP2, MZF1, SH2D1A, MMP1, HIRA, RIMBP2, NDFIP1, FYB1, TBX3, PAN2, DNTT, BTF3P11, DR1, L1TD1, ZNF263, GRK3, EGLN3, CHRNA3, APOBEC1, CD2AP, FGF2, ARF3,
MMP13, MFAP3, LZTFL1, TARBP2, COBLL1, GJA1, PIH1D1, PTGES3, NDST3, FLT1, TAF7, PDHX, PLAAT2, SIGLEC6, ATP8B2, CEP70, UTP3, RNASE2, CYSLTR2, EMC8, YAP1, TNKS2, THRA, TDG, FAM13A,
FLT4, MARS1, TOX, SNTB2, SCN3A, DXO, PTOV1, HAT1, TIAL1, MMRN2, CD3D, FZD4, TSHR, GLRX5, BCKDHB, BMP6, HCRTR2, PSG2, SPRING1, SEC61G, CD1A, RAG1, KIF22, LAIR1, NUP62CL,
TRIM27, METTL22, TFDP2, SCO2, PLEKHA8P1, VANGL1, NUSAP1, LINC01260, ITPR2, AGL, DBH, SLC18A1, CSNK1A1, SLC8B1, ESM1, HOXC6, SGCG, SGF29, CD2BP2, NPPB, SLC33A1, ZNF500, PTPRB, PRLR, RUBCNL,
TMEM135, ACADS, EFCAB14, ZIC3, USH1C, ATXN10, LTB, NELFE, GBA3, CFL1, PPP1R11, PPP3R1, CLCN5, NQO2, STRAP, CDADC1, HIRIP3, CD164, SAP30L, ALK, NECAB2, PPFIBP1, UBE2I, HHIPL2, H1-10,
ADGRL4, TRIM52, MNDA, FGF12, LINC01565, AZU1, JCAD, E4F1, TMCO1, TEK, TBC1D8B, CDKN2C, PCLO, CD1E, ZNF345, GRK5, CDH5, FAR2, PGRMC2, CNPPD1, SERP1, LIN28A, USP15, MMP12, FAM32A,
ZNF335, CHGB, PCDH12, SNAP29, GCDH, UBFD1, TCEAL9, TBC1D15, MRPS14, KLF8, SLC25A46, LUC7L, TCF7, LCK, FAIM, CTNNA2, CDK11A, GNPDA1, DNAJC15, ADNP2, CLCN7, SULT1A1, SHQ1, TYW1, KRT38,
ZDHHC17, CPSF6, TMX2, GPR4, UNC5C, EGOT, ARHGAP32, PNPLA4, PRDM14, BIRC2, SRSF7, NSUN5, ENPEP, PEX7, NR2C2, DDC, NDUFB2, CAV2, REPS2, IL1RAPL2, OCEL1, SLC28A3, WT1-AS, GPBP1L1, FAF2,
BRD2, SAC3D1, THAP7, ITFG1, CTCF, AMT, AKR7A2, NSMCE4A, POFUT2, TLX1, FSD1, INTS11, TRADD, FAM163A, ZSCAN5A, CER1, NMBR, RASIP1, HAND2-AS1, ADM, HMGCL, APOLD1, GNG11, PGM3, SULT1A2,
FAM110B, NR2C1, EPHX2, NDUFA9, NME3, DIAPH2, DDIT3, THBD, GAL, SEC13, HNF4G, SCGN, PXDN, ZAP70, FSCN1, RHOBTB1, NOTCH4, SPTLC3, SMCO4, PELI2, PDE2A, NOX4, LONP1, BCL11B, GABRB3,
BRS3, COPE, IFT140, HEBP2, CD1B, DAB2, KIAA0040, CD93, ECI1, HAGH, PRPS1, RANBP10, IMPG2, AAMDC, ACOT11, FNBP1L, GHRH, RAB32, PELO

Decreased expression (261):
PTDSS1, CD19, HLA-DRB1, CADM3, CES1, FXYD1, CLEC2D, HLA-DRA, HLA-DMA, HLA-DPA1, FEZ1, MTERF3, LMTK1, SLPI, DDX52, SLIT2, ZCCHC24, MUC1, ADCY3, NXPE3, RABGAP1, SLC9A7, SGK1, C11orf21, SP140,
USP22, PIP4K2A, PHTF1, MFAP2, CTF1, PRRG3, KCNH4, CEP250, POLR3G, MRPL36, PCDHGA9, SPAG1, MS4A1, SCNN1B, ELOVL2, SLAMF7, BANK1, F3, GPR171, CACNA1G, SLC36A1, RAP2B, RBL1, AFG3L2, CD74,
CYTIP, IGFBP4, SOX10, TDP1, ENTREP3, GAS7, URI1, MGLL, PCDHA6, LAMC1, EN2, PARD6B, TGM2, SPAG4, OXT, AVP, HAPLN2, LGALS14, CHAD, SACS, FZD8, ACSL4, CYTL1, THG1L, KLRK1,
TSPAN32, BCAS4, POU2AF1, PCDH7, GPX7, CDH7, PIM2, MUC5B, C3, MSMB, RHOG, FAM30A, SPANXD, HMGA2, P2RY10, GSTM5, ALDOC, TRPV2, S1PR5, FGF9, PIEZO2, KIF5C, TARBP1, TRMT9B, GIPR,
SLC38A12, TNNI2, CTSD, SNX24, PLPP2, SERPIND1, SCRIB, IL21R, SMTN, CEP15, GPM6B, B3GNT4, SMCHD1, EMC2, SEPTIN11, IRF4, RNF208, PHF24, DCLRE1C, NABP1, IMPDH2, AOC1, NUP93, SOX5, LAMP1,
CRP, PRKCG, ACTB, IFI30, KLHL41, LAT2, TRIO, CD79A, FN3K, LPIN1, GALK1, PRKY, USP12P1, PHACTR4, TRIM33, MBIP, PHACTR1, SAA3P, RARG, GRHL2, MSC, SEPTIN7, P2RY2, MAP3K9, PDE7B,
TSPAN14, FBL, ECPAS, SEMA4D, ZNF536, HP, PSTPIP2, FFAR3, RECQL5, ZIC1, MYH3, PAX5, SOD3, CRTAM, SLFN12, KCND3, KLF3-AS1, SLF2, TRH, FOXN1, CYP2C18, ADGRG2, P2RX5, FLII, RTL8A,
TSPAN8, H4C7, SEC61A2, LHFPL6, LBR, CAPN5, RPL7, SHMT1, PSCA, RIPK2, FCGR2B, SFTPD, FBLN1, PRELID3A, LRRC20, UQCRB, SRR, SULT2B1, SYNGR1, SERPINB3, HCN2, SCGB1A1, LPIN2, LGALS3BP, RPL10L,
SAV1, RPS17, SLC22A14, PHLDB1, PYGO1, MUC16, PNOC, CCNE1, GPR68, NCS1, POLR1E, CEP76, PPM1D, CCR6, WDHD1, H3-3B, SORD, ZC2HC1A, PRPF31, ACHE, IL2, ENO3, STX11, REXO4, HLA-DRB6,
PRDM1, ANK1, RPL35, IL3, CHRDL1, SERPINA6, SECISBP2L, MECOM, RHOF, ALDH1A3, ACTL7A, NSF, VCPKMT, SEMA4C, EIF3E, ERMP1, SAA4, PGC, SERPINC1, GPALPP1, CRLF3, ZDHHC18, KANK2, MSRA, ALDH3B1,
OVOL1, LACTB2, PRLH, LRIG1, SH3BP1, TRPC2, AP1S2, MAPRE3, OTOF, PLP1, SLC6A15

Gene list: BRD-K25608271
